Organism: Homo sapiens
Source: Harmonizome dataset LINCS L1000 CMAP Signatures of Differentially Expressed Genes for Small Molecules
Set type: small molecule perturbation
Association: gene-small molecule associations by differential expression of gene following small molecule perturbation
Measurement: gene expression by L1000 assay

Increased expression (7):
- PLAGL1 (PLAG1 like zinc finger 1)
- CDH1 (cadherin 1)
- GOLGA8B (golgin A8 family member B)
- GLIPR1 (GLI pathogenesis related 1)
- FCER1A (Fc epsilon receptor Ia)
- GOLGA8A (golgin A8 family member A)
- PHLDA2 (pleckstrin homology like domain family A member 2)

Decreased expression (7):
GSTM3, LPL, COL5A1, SFN, MARCKS, BEX1, DDX17

Gene list: BRD-A11605036_-666_MCF7_6.0_h_10.0_um
